# Clarithromycin-56 mg/kg in Water-Rat-Liver-0.25d

Organism: Rattus norvegicus
Source: Enrichr library DrugMatrix
Set type: genes differentially expressed in rat or human cells and tissues after a compound
Resource: https://ntp.niehs.nih.gov/drugmatrix/

Up-regulated or higher (370):
A2m, Aadac, Abca8a, Abcc6, Acaa2, Acadl, Acadvl, Acly, Acp3, Acsl4, Acsm2, Adh1c, Adra1b, Ahcy, Akr1c14, Alas1, Alb, Alcam, Aldh3a2, Amfr, Anpep, Anxa1, Apcs, Apoa1, Apoa2,
Apoa5, Araf, Arf5, Asgr2, Tat, Atf3, Atp1b1, Atp5f1a, Atp6v0b, Atp6v1h, Azgp1, Babam2, Bckdhb, Bola1, Bsg, Btf3, Btg2, C18h18orf32, C4bpa, C9, C9h2orf69, Cbr4, Ccdc22, Cdc42ep4, Cdh17,
Cdv3l1, Cert1, CES5, Cfi, Chst10, Churc1, Cisd1, Cldn3, Clk4, Clpp, Clpx, Cmbl, Col18a1, Copb2, Coro1b, Cox14, Cox7a2l, Cox7b, Cp, Cpn1, Crb3, Cstb, Ctsh, Ctsl, Cxcl1,
Cxcl12, Cyb5a, Cyp2a2, Cyp7a1, Dao, Dcxr, Degs1, Depp1, Dhx16, Dmac1, Dnajc15, Dnajc3, Dnase1l3, Uox, Dnpep, Dph3, Dram2, Echdc2, Eef1b2, Egfr, Egln1, Ehhadh, Eif2s1, Eif3g, Emc3,
Enc1, Ephx2, Erlin1, Ets2, F10, Faap24, Fasn, Fbxo9, Fcf1, Fcgrt, Fetub, Fmc1, Fmo1, Fmo5, Ftcd, Fth1, Fuca1, Furin, G6pc1, Gadd45a, Gadd45gip1, Gc, Gcgr, Gck, Gda,
Gdf15, Gldc, Glod5, Glul, Glyatl2, Gnb1, Grn, Grpel1, Gsta2, Gsta3, Gstp1, Gstt3, Hadh, Hadhb, Herpud1, Hexa, Higd2a, Hikeshi, Hmga2, Hmgcr, Hmox1, Hp, Hpn, Hprt1, HSD3B,
Hspa5, Hspa8, Hspb3, Hspb8, Hspe1, Iah1, Ibsp, Ifrd1, Igfbp2, Il6r, Ip6k1, Itih4, Ivd, Kcnt1, Kgd4, Khk, Klf15, Klf6, Klkb1, Kmt2b, Lamtor1, Lamtor4, Ldhd, LOC120101643, LOC366772,
Lrpap1, Ltap1, Macrod1, Mag, Mat1a, Mat2b, Mcee, Mcrip2, Med21, Mfsd2a, Mgmt, Mif, Mpc1, Mrpl15, Mrps23, Mrps25, Mrps33, Mrps5, Msmo1, Msrb1, Mtarc2, Mterf4, Mvd, Ndufa5, Ndufb11,
Ndufb8, Nedd8, Nfe2l2, Nipsnap1, Nlgn2, Nr0b2, Nr1h3, Nr1h4, Nrbp2, Nrep, Ntmt1, Nupr1, Oas1k, Oplah, Omd, Os9, Oxr1, P2ry2, Pbld1, Pccb, Pdcd2, Pecr, Per1, Pfdn1, Pfdn5,
Pfkfb1, Pitpnb, Pkdcc, Pkig, Pklr, Pld2, Pmpca, Pmvk, Pnpt1, Pnrc1, Pold4, Polg2, Pon1, Popdc2, Ppp1r3c, Prdx4, Prelid1, Prodh2, Prph, Psma2, Psma6, Psmb3, Psmb4, Psmb7, Psmd6,
Psme1, Puf60, Pxmp4, Rab11a, Rab17, Rab29, Ran, Rars2, Rbis, Rbp1, Rcl1, Retreg1, Retsat, RGD1561181, RGD1564906, RGD1565157, Rnase4, Rnd2, Rnf128, Rnls, Rpl10, Rpl10a, Rpl12, Rpl21, Rpl23,
Rpl32, Rpl35a, Rpl39, Rpl6, Rps10, Rps11, Rps15, Rps17, Rps20, Rps3a, Rps6, Rpsa, Rraga, S100a4, S100a9, Sar1b, Sarnp, Sdhb, Sdhd, Selenbp1, Selenof, Selenoh, Selenop, Selenow, Sephs2,
Serpina10, Serpina3c, Serpind1, Sert1, Sf3b2, Shmt2, Slc22a7, Slc25a25, Slc27a2, Slc2a1, Slc38a2, Slc38a4, Slco2b1, Slpi, Smad5, Sparc, Spp2, Srsf5, St3gal6, Stap2, Stat3, Stk38, Sub1, Suclg1, Sult1a1,
Tacr1, Taldo1, Tbca, Tent4b, Tfrc, Timm10, Tm4sf4, Tmem11, Tmem14c, Tmem223, Tmem256, Tmt1a, Tollip, Tpd52l2, Tprg1l, Tpt1, Trap1, Tsc22d1, Tsku, Tst, Txn1, Txnip, Tyrobp, Ubl4a, UGT1A6,
Uqcc2, Urah, Use1, Usp2, Usp3, Uxt, Vdac2, Vkorc1, Vmp1, Vps29, Vps51, Vps9d1, Yipf1, Yipf5, Yrdc, Ywhag, Zfp189, Zfp354a, Zfp36, Zmiz2

Down-regulated or lower (230):
Asgr1, Dhtkd1, C10h5orf15, Ldhal1, Cyp2e1, Aldh6a1, Apoc1, Vegfa, Cdc50a, As3mt, Ccl6, Cxxc5, Tmed10, Serp1, Sult2a1, Btbd2, Gjb1, Lcat, Pdia3, Acox1, Pemt, Nt5e, Foxa2, Serpina3m, Nfib,
Anapc11, Cela1, Hrg, Lamtor2, Pigr, Lrpprc, Ephx1, Slc2a2, Stard10, Dapk1, Gckr, Rnf10, Hsd17b6, Timm8a1, Rcbtb2, Ugp2, Chmp5, Cyp4f6, Tram1, Fmo3, Sccpdh, Pnp, Acsl1, Gclm, Myh9,
Scp2, Sod1, Csrp1, SULT1C1, Osgin1, Cyp2c6, Pon2, Maob, Lipc, Gbe1, Cfl1, Mgst1, Reep6, Cox5a, Cyp2c22, Ddc, Ca3, Hsd3b7, Tgoln2, C13h1orf115, Slc25a30, Slc38a3, Rad23b, Ei24, Sumo3,
Serpina3n, Pcbp1, Papss2, Atp5mc3, Insig2, Smpd1, Rida, Fbp1, Gpat4, Bri3, Cth, Eci3, Nit2, Sypl1, Ebp, Mxd4, Ldha, Zfp36l1, Hsd17b2, Sec11c, Comt, Fads2, Mrfap1, Vdac3, Apoe,
Hhex, Ang, Stmn1, Cyp3a18, Pxmp2, C4bpb, Gstm1, Cyp3a23-3a1, Crot, Isca2, Wbp2, C2, Pck1, Serping1, Snw1, Srd5a1, Clp1, Inmt, Tardbp, Fabp1, Slc39a8, Acy1, Uqcrh, Gucy1b2, Abcc2,
Nsdhl, Plbd2, Pttg1ip, P4hb, Phb2, Dstn, Cdc42, Nptxr, Nherf1, Bzw1, Icam1, Rarres2, Etf1, Slc10a1, Perp, Hacl1, Esd, Vtn, Ctsc, Ammecr1l, Npc2, G0s2, RT1-Da, Snx3, Adhfe1,
Atp5pb, Kynu, Otc, Upb1, Atp5mf, Ssr2, Mrps35, Fgb, Lamp2, Pole4, Smim14, Cd74, Ddx6, Rnf5, C1h19orf12, Prdx1, Grhpr, Pgrmc1, Sigmar1, Tspan12, Fads1, Lhpp, Trak1, Map2k5, Cyp2c11,
Tsen34, Baat, Slc40a1, Asic3, Cavin3, Adi1, Pabir1, Stradb, Il1rap, Tnfsf12, F5, Pdia4, Tmbim6, Osbpl9, Stac3, Creg1, Cmpk1, Fabp7, Tmed9, Nipsnap3a, Tmem176a, Itih3, Fah, Cideb, Atp5f1d,
Ugdh, Ebpl, Marchf6, Mpnd, Ccdc126, Ces1c, Tmed2, Mtarc1, Rps19, Akap4, Adtrp, Echs1, Alad, Akr7a3, Cpb2, Atp5po, RGD1309362, Sdf4, Gamt, Nedd4, Secisbp2l, Mtch2, Rpl29, Enpp2, Atp5f1c,
Hao2, Hmgn1, Ndufs7, Etfb, Proc
